LJP006 LNCAP 24H-AZD-8055-3.33
Homo sapiens, Enrichr library LINCS L1000 Chem Pert

Set type: genes differentially expressed after treatment with a drug or compound
Resource: https://clue.io/

Up-regulated or higher (184):
ABCA1, ALG13, AMDHD2, ANK3, ASAH1, ATMIN, ATP9A, BCAM, BEX3, BHLHE41, BNIP3L, BPTF, BSG, CACNA1D, CAMLG, CAPRIN2, CCL8, CCNG2, CCNL2, CDC42BPB, CDH11, CDK19, CDKN1B, CHI3L1, CIRBP,
COLEC12, CSNK1D, CST1, CTDSP2, CTSA, CTSD, DAAM1, DLC1, DUSP4, ECHDC2, EGFR, EIF4B, ENO2, ENOSF1, ENPP2, ENTREP1, ETV1, FNDC3B, FOXG1, FOXN3, FXR1, GAREM1, GATAD1, GOLGA8A, GOLGA8B,
GOLGA8H, GOLGB1, GOLM1, GPNMB, GPX4, GSPT2, H1-2, H2AC25, HBP1, HDGFL3, HEATR1, HERC6, HSD17B11, ID4, IDS, IDUA, IGBP1, IGFBP3, IMPDH2, IRS1, IRS2, ITM2B, JADE2, JAG1, KAT6B,
KDM3A, KDM5B, KIF13B, KIZ, KTN1, LAMA3, LAMA5, LAMB2, LAMP2, LETMD1, LGALS8, LGR4, LOC399491, MAFF, MAN2B1, MAN2C1, MCOLN1, ME3, MERTK, MID1, MLPH, MNT, MYC, NEDD4L, NEFL,
NINJ2, NOP53, NPC1, NPIPA1, NT5E, OBSL1, OGT, OSBPL10, P4HTM, PAWR, PCBP2, PCM1, PCMTD2, PDGFRA, PDLIM5, PDZD2, PEG10, PILRB, PKD1P1, PLCB4, PLEKHA5, PNMA2, POGZ, PPL, PRKCSH,
PTEN, PTN, QARS, RAP1GAP, RBM5, RBPMS, RETREG2, RGL2, RIOK3, RPL31, RPL36, RPL38, RRAGC, SELENOP, SEMA4C, SERINC1, SEZ6L2, SF3A2, SFRP4, SH3BGRL, SIRT1, SLC25A6, SLC35E2B, SLC75A1, SMAD7,
SMYD2, SORL1, SPARCL1, SPATA20, SPOCK1, SPP1, SQSTM1, ST13, STON1, TARBP1, TENT5A, TFPI2, TIMP3, TLE1, TM4SF1, TNFSF10, TOMM20, TPP1, TRIB2, TTC17, TTC3, TUG1, UBE2Q1, USP34, VPS13B,
VPS51, WAC, WNK1, ZKSCAN1, ZMIZ1, ZNF277, ZNF292, ZNF83, ZNF91

Down-regulated or lower (161):
HOXC10, TK1, NUDT1, CYP1B1, SQLE, ASNS, PIR, CDC45, RMI1, TUBB, POLE3, ACAT2, CTPS1, GCH1, WARS1, DCTPP1, MCM2, LRIF1, HAT1, AKR1C3, MAD2L1, MCM4, RPL39L, PIP, STC2,
AKR1B10, RFC5, RFC2, SCD, CYP27B1, HMGCS1, SDF2L1, TYMS, RBX1, TIMELESS, COTL1, PSPH, CDKN1A, CDK1, PHGDH, CDC25A, NAT1, DBI, ASS1, EZH2, BIRC5, FANCI, MCM3, MCM10, OLFM1,
GINS1, MLF1, TMPO, PMAIP1, PGD, CCNA2, PNP, TAGLN2, NUP93, CDK2, EMP3, FEN1, ORC6, PSAT1, RPA3, ATAD2, PCNA, CETN2, CDC6, RAD51, MCM5, MARS1, LSM1, TRIP13, GGCX,
RCAN1, VRK1, SKP2, EREG, CYP4B1, MCM6, DIO1, UCHL3, UCP2, MSMO1, PCK2, SLC7A5, RRM2, H2AX, ASF1B, EBP, CKS2, CHEK2, MYBL2, CENPS, RFC3, MCM7, FDFT1, NQO1, RAB11FIP1,
NELL2, MELK, STMN1, SHMT1, MTHFD2, POLA2, LTF, HLA-DQB1, CENPU, CDCA4, VAMP8, IGL, SHCBP1, GARS1, ACOT7, BRCA1, GATA3, DHCR7, DDIT4, IDI1, AK1, CFD, DTL, ZWILCH, PCLAF,
CEBPG, NCAPG2, RFC4, MCAM, CSTA, H2AZ1, GSTM3, LSM4, ELOVL6, H4C3, CBR1, TMEM97, GINS3, GINS4, IL7R, ENO1, LMO4, LIG1, CLIC4, MAL, ZWINT, SNRNP25, TFRC, LMNB1, CKS1B,
GINS2, POLE2, PYCR1, RNASEH2A, EIF4EBP1, MYCBP, CLU, KYNU, ITGAE, TUBG1, DUT
